Gene list: CRCGN008_HEPG2_24H:K03
Species: Homo sapiens
Database: Harmonizome dataset Carcinogenome Chemical Perturbation Carcinogenicity Signatures
Description: n,n-dimethyl-4-aminoazobenzene 10.0 um perturbation at 24 h in HEPG2 (Carcinogenome)
Set type: small molecule perturbation
Association: gene-small molecule perturbation associations by differential expression of gene following small molecule perturbation
Measurement: gene expression by L1000 assay

Increased expression (44):
RPP38, AMDHD2, MYLK, SOCS2, NUDT9, CBR3, TXNRD1, MLLT11, UBQLN2, CDPF1, EPHB2, STIMATE, PPARG, ADRB2, EGF, NMU, SSBP2, CYCS, PACSIN3, WDR7, CHN1, ABCB6, RAB31, IKBKE, VGLL4,
DYRK3, KIF20A, ABHD4, VAT1, PHKA1, TXNL4B, FANCE, TBC1D31, RPGRIP1, EMILIN1, ANKRA2, SNCAIP, METRN, UGDH, CBR1, GSR, CDC123, EYA4, PSMB2

Decreased expression (37):
IARS2 CDC20 GOLT1B FBXL12 CCNB2 FGFR4 MAPK13 ZMIZ1 RALA HERPUD1 RECQL ALDH7A1 ATP6V1D CASP7 SUPV3L1 TM9SF2 TXNIP AZGP1 NFKBIA RBM34 UFL1 COMMD8 MAN2C1 NRIP1 TXNDC9
RTF2 CMAS FRS2 DNAJB6 GZMB IP6K1 TVP23B HMGCR ST6GALNAC2 LYZL6 TCEAL4 ALDH1A1
